SYCP1
Homo sapiens, Harmonizome dataset CM4AI KOLF21J CRISPRi Gene Perturbation Atlas

synaptonemal complex protein 1.  (NCBI Entrez Gene Database, 6847)

Set type: gene perturbation
Association: gene-gene perturbation associations by differential expression of gene A following perturbation of gene B
Measurement: gene expression by RNA-seq

Increased expression (256):
ABCC9, IL5RA, VSTM2B, KCNJ9, KCNJ5, DSG3, ARHGAP36, HSD3B2, HSD3B7, CCL3L3, SPINT3, SIRPB1, CASP4, PKP1, TSHB, INHBC, MYBPHL, NPAP1, LRRTM2, OR8A1, SCGB3A1, TRIM10, GLUD2, EPPIN, UBE2U,
CA9, ZNF556, C2orf78, PRR22, KCNU1, NMUR2, NWD1, LEP, PCDHGA11, TPRX1, FEM1A, GPR78, SP9, TMC2, PTGS1, LRRC10B, CD68, DLX4, F2, DPPA3, GATA3, NUDT18, NPIPA7, BRICD5, PRDM12,
DHRS9, SPMIP9, HAO2, AVPR1A, STMN4, WDR64, ASB2, WNT16, MYL10, LY6K, KL, PRG3, SULT1B1, PHF24, H1-6, CIMIP4, EXOC1L, CSP2, LOC124903372, TMA7B, CPHXL, H2BW1, CHCT1, COA8, CATSPERZ,
FGFBP2, ABHD15, BLNK, TMEM235, OR5B21, COL6A6, SERTAD4, PCDHB11, PTPRQ, REG4, IL12RB1, LIPC, DDX43, MSX1, OR2AT4, SCRT2, PGA5, NR0B1, GSC, CDKN2A, TBX3, LEF1, MYH13, TLR7, HAPLN2,
TACSTD2, LBHD1, SPDEF, PRSS50, KRT222, CPSF4L, MAP3K19, CAMK2A, ERICH6B, GOLGA6C, SLC11A1, TMED6, TAF7L, VNN1, ADGRA1, DQX1, GPR50, CMTM2, CPO, LRRC43, GNA15, CDH12, BRDT, DYDC1, GPR12,
NPBWR1, BECN2, CLEC1A, GPR150, OPTC, MEIS1, HPGDS, LAMB4, WNT4, CNGB1, DRC7, LYPD5, CTSS, VWF, C2CD4A, VWA3A, SLC22A24, PDZRN4, TTC16, KLK7, SAMD5, UTS2R, ITGA10, TEX29, ANXA1,
NKPD1, OR14A2, GGN, POTEJ, GH2, RP1, FGF10, TRHR, CACNA2D4, M6PR, GRAPL, GREM1, FCAR, ASCL5, C5orf46, AMIGO3, CSF3R, VPREB3, ANKRD30B, ADGRF4, WFDC13, RASGRF1, ADIRF, TAS2R30, RXFP1,
EFEMP2, GRB7, TRAFD1, MRPS7, FAM221A, XPA, PRPSAP1, ANKS1A, LRRC20, SYK, RFC3, TNFSF13B, ZNF837, SMC1B, KCNH4, PLEK2, CLCN5, EIF2AK1, FEZ2, FGF8, NAPSA, ILDR1, NPPC, HCK, TNN,
TLR5, MAML1, ANKRD10, HSPA5, KLRG2, MTMR12, KIFAP3, GPR156, MAP3K14, DDX56, SALL4, IMMP2L, TCP10L, DBT, ANK3, BRIP1, RGS5, RPL4, ORAI2, ZNF57, PABIR3, STUB1, AVL9, GABRA5, POLA2,
TFAP2C, GNAL, TBC1D22A, UGT3A2, C2orf80, PSPN, DACT3, OR2A12, NOXO1, FRMD1, PXDC1, PCDHGA8, PIP5K1B, SLC39A7, USP27X, GRIA4, UCKL1, KCNH2, CLMP, BAZ2B, TOP6BL, BCL2L2, ERBB3, CCND2, APEX1,
MAMDC2, MRM2, EBNA1BP2, TAF5L, SMURF1, ZNF343

Decreased expression (118):
MARCHF11 MYRF ARPC5L AKAP3 FBXO4 VASH1 TMEM81 RBPJL WBP2NL OGN SNTN PCDHGB7 GMFG RSPH1 NBPF8 TMEM150B SPAG6 NRGN MFAP5 TUBB1 TUT7 MISP3 ELFN2 ABO C1QL2
ESR1 FCGR2A DPF3 GPR75 ENPP6 AKR1C2 ZNF467 EBF4 IGIP C1orf105 MYLK2 SLC6A12 NUTM1 KCNA2 PCDHGA5 TMEM255A AAGAB CH25H ZNF429 HERC1 OGDH PGF ACP5 BCL2L10 FXR1
SLIT1 ABT1 HDDC3 HM13 KCNS3 SH2D2A ARHGEF37 THNSL2 OR6A2 MINAR1 PSD4 ADPRM NOTCH3 ATP5F1D CCDC47 SH2D4B IFI27 THOC7 CDK14 SUCLG1 IER3 FLYWCH2 SALL3 ENPP2 DCHS2
GTF2H4 NUDT13 WRAP53 ADM2 HLA-DRB1 HIC2 ASAH2B RCC1L RBM27 TMEM147 CTBS STARD7 C2CD2L NUTM2E ODC1 PARP12 TFF3 BOLL PTAFR RUNX1 RETREG2 RPL10 TFB2M SLC25A6 INSC
NLRP2 LRP11 BECN1 ZBTB35 ZNF704 JADE2 GOLM1 DHX33 PHLDB2 COCH TMEM87A FAHD2B EEF1AKMT4 CCDC192 ZNF44 CASTOR2 G2E3 CPXM2
